Organism: Mus musculus
Source: BioGRID ORCS
Library: CRISPRn library in CRISPR-StAR vector (Elling, 2024) (CRISPRn, knockout, Cas9)
Format: Pool, positive and negative selection
Genes scored: 20461
Analysis: CRISPR-StAR–MAGeCK analysis pipeline
Study: Uijttewaal ECH (2024), PMID 39681701

Hits (515):
Or1j15, Ccdc59, Cenpp, Esp15, Mybl2, Pwwp3a, Wasl, Pkn2, Arl9, Rpap3, Ndufv1, Ramac, Adam4, Zfp868, Sox9, Ldha, Hnrnpc, Cfap298, Pced1a, Naa38, Naf1, Fip1l1, Gm5114, Zfp1002, Snrpn,
Manea, Med4, Mtx1, H2ac12, Atp5f1d, Ppp6r3, Pigr, Pds5a, Haus7, Mrps10, Or11n2, Uqcrfs1, Yeats2, Tctn2, Tprkb, Kat14, Gm15091, Or13e8, Pramel59, Dctn4, Ldc1, Ppp1r10, Vps53, Dnajc2, Vcf1,
Vps36, Mgat1, Ggct, Rpl9-ps1, Cspg4, Cpa5, Polr3gl, Klk11, Aloxe3, Aip, Rbm47, Tiprl, Zzz3, Or5p50, Capzb, Lamtor4, Gm9758, Mrps14, Clec2d, Wwtr1, Tmem236, Lsm8, Cks1b, Ndufs7, Ppp4r3a,
A2ml1, Alcam, Gtse1, Ilk, Bod1l, Ltap1, Amy2a5, Atp6v1g1, Gm6180, Gm13275, Acbd5, Sbpl, Eif1ad2, Ddx42, Nelfa, Klhl22, Fbxw13, Sprr2a1, Cox20, Map1lc3b, Med7, Slc35a2, 1700049E17Rik2, Fam50a, 1700001F09Rik,
Mup12, Gm15501, Ddx39b, Nasp, Grm6, Fbxo28, Sp140, Or8b1, Cdin1, Krtap5-20, Uqcr10, Casp8ap2, Acvr1b, H60b, Gm6644, Commd3, Rab31, Dnajc11, Or51i1, Cdk5r2, Atp6ap1, Ace3, Tmem41b, Nsun4, Tesl1,
Mrpl54, Uba6, Atp5f1a, Ptar1, Gm3604, Ccl27b, Lrrfip2, Mrpl17, H2ac11, Or10al7, Mtbp, Orc4, Taf13, Ghdc, Slc35a1, Scn1b, Eif1ad4, Apoo, Vma21, Speer1a, Ndufab1, Ncaph, Speer4d, Srprb, Ndufb3,
Golga2, Mars2, Rhox10, Nbn, Rpusd4, Rps27rt, Akap13, Scarna17, Msl1, Atpaf2, Atxn2, E2f3, Hdac3, Gm2832, Eif4a3l2, Lamtor2, Dapk1, Cma2, Elapor2, Dlgap5, Gm8580, Cnot8, Mrpl36, Slc25a26, Iglon5,
Sgsh, Vmn1r70, Dusp4, Vmn2r26, Rbm48, Chd4, Ggt6, Exoc2, Pepf, Gfm1, Capg, Stt3a, Or8b55, Sh3bgrl3, Btnl4, Lce1b, Srrd, Selenoi, Leng1, Gm7324, Cars2, Gm16405, Mospd4, Bpi, Pdpr,
Nsun5, Matr3, Gm21190, Rictor, Rsrc2, Lonp1, Mrps33, Atp6v1c2, Cyp4f37, Taf9, Mdfic2, Iah1, Vmn2r29, B3gat1, Kif5b, Spdya, Blvra, Snapc1, Rprd1b, Lgi4, Gmppb, Zfp598, Pin4, Defa35, Opa1,
H2al1f, Gm21411, Foxm1, Taf4, Rnaseh2b, Myo1b, Rprl3, Wdr26, Zfp992, Spcs2, Ube2h, Ogdh, Naa35, 4933402N03Rik, Hells, Sub1, Zdhhc5, Mki67, Hnrnpf, Lamtor1, Ints15, Naa30, Rpe, Spata31e4, Cenph,
Gaa, 4930453N24Rik, Sec24a, Zfp672, Ubtd2, Myl9, Gzmm, Tomm5, Gamt, Gli2, Adcy3, Pla2g7, Hgd, Gm4767, Ptchd3, Arl1, Romo1, Ilf2, Or2d2, Phf23, Tymp, Rab40c, Snx33, Abcb11, Slc25a3,
Defb36, Xlr5b, Snrpa, Vmn1r122, Brinp1, Ostc, Sbspon, Xpo5, Ypel5, Islr2, Mrpl57, Dock7, Rnd2, BC005624, Ppm1g, Vmn1r159, Rasip1, Atp6v0c-ps2, Glcci1, Fam133b, Ptrhd1, Chmp3, Sephs1, 44083, Ebf4,
Nup214, Polr2k, Or13c7d, Or10d5j, Atp5me, Or8j3c, Metrn, 1700018F24Rik, Gbp2b, Ppp1ca, Nrip3, Slc45a4, Hlx, Scgb1b27, Esp34, Med18, Fads2b, Ophn1, Igsf8, Ints5, Nr2c2ap, Pcdha4b, Rsad2, Naa50, Tfap2a,
Serinc1, C1s2, Ankrd17, Ccnq, Emc8, Mtarc2, Eif3l, E2f4, Dnm3, Wdfy2, Spats1, Dynll1, Rab32, Zfp966, Slc7a6os, Nfyc, Gmeb2, Scgb2b17, Ankrd53, Tial1, Mtrf1l, Gli3, Ccdc88c, Ddx28, Zfp869,
Fap, Ppp1r17, Nostrin, Pih1d1, Dtwd2, Il4i1, Slc51b, Rad51b, Derl2, Smarce1, Vmn1r6, Crlf3, Necab3, Ccdc24, Smarcc1, Krtap1-5, Ppm1k, Cela3a, Particl, Trip12, B3gat3, Gucy2e, Nox1, Zfp449, Skint7,
Vmn1r88, Haus3, Or4b1c, Msl3l2, Hes5, Clec4a2, Ccdc89, Gm6034, Card10, Psg27, Mcoln3, Zfp459, Cdk5rap1, Bst1, Kptn, Prame62, Lyl1, Nkx2-9, Cped1, Mllt10, Kcns2, Rbm20, Or4k47, Mlxipl, Gdf3,
Fut4-ps1, Arf1, Inhbc, Nwd1, Nfkb2, Tas2r105, Ccdc182, Brms1l, Cyp2b13, Ssxb5, Tnn, Hrob, Hykk, Lce6a, Eif1ax, Dcaf12l2, Or6c209, Crnn, Ctsw, Wipf2, Vmn1r72, Brcc3dc, Arpc1a, Smim43, Loxl1,
Fosl1, Zfp989, Gm382, Ppp1r3d, Gcc2, Ep300, Hmga1, 4930515G16Rik, Cnpy1, Apol11a, Tppp3, Kcnip2, Prss50, Or4c113, Fam199x, Xist, Trpm7, Crebbp, Phf11a, Piezo1, Terf2ip, Vmn1r176, Or12k8, Cyren, Or2ag18,
Prickle4, Mest, Kank3, Kdm5d, A630023A22Rik, Ccdc116, Kctd8, Kctd5, Tcap, Cdkn1a, Dpp4, Gpnmb, Stard13, Nf2, Zc3hav1l, Tle4, Sval2, Fstl4, Dlx2, Fdxr, Or2w3b, Il17c, Plat, A4gnt, Zfp654,
Avil, Tdrd1, Arnt, Efcab8, Ncan, Galnt4, Nono, Zfp366, Cutal, Tcea2, Gm5916, Memo1, Klc4, Cfap263, Dnah7b, mt-Co1, Mapk1, Rmi1, Sos2, Or4k37, Myo9b, Or12j5, Rec8, Gimap9, Or8j3b,
Arhgdib, Taar3, Fkbp1a, Taf1d, Esf1, Ambra1, Dyrk1a, Or7e169, Sprr2e, Tex53, Sox21, Dync2i2, Myo5a, Olig2, Slc6a19os

Screen: Cell-essential and growth restrictive genes in established tumors in vivo in YUMM1.7
The authors screened for genes whose KO resulted in decreased (negative log2fc) or increased (positive log2fc) proliferation in established tumors from Yumm1.7 450R mouse melanoma cells injected into Rag2-/- mouse models using CRISPR-StAR.|To select for genes whose dependency is specific for in vivo conditions genes with an in vitro log2fc <-1.5 have been filtered out from the list of hits
Cells: YUMM1.7 (Melanoma Cell Line)
Setup: Implantation to Mouse Model, 14 Days
Phenotype: cell proliferation
